# VN1R5 knockdown 96h HEPG2

Organism: Homo sapiens
Source: Enrichr library L1000 Kinase and GPCR Perturbations
Set type: genes differentially expressed after knockdown, knockout, mutation or overexpression of the named gene
Resource: https://clue.io/

Up-regulated or higher (300):
CNR2, TEC, ZNF358, AKT2, CYRIB, FBL, ESRRG, LINC03124, WRAP53, OSBP, DRC4, TRIM8, PRDM16, PRPH2, SUZ12P1, TRAPPC6A, ASCC1, GFRA2, MBD3, SREK1IP1, TMEM53, CSNK1G1, PPP1R11, MAFG, FOXP3,
CYP3A43, ITPK1, CRAT, ATP1A2, FSCN1, PRPSAP1, AGAP2, P4HB, IRGC, RPGR, SCIN, CYLC1, ZC3H14, AP4S1, ZNF205-AS1, MRPL4, CCDC40, DNAI2, GCKR, MDM2, MTR, EIF3F, ID2B, GJD2, GPT,
PCNX2, DCHS2, ZNF280B, ZNF287, RGS7, ERF, POU4F2, ABCA4, CACNA1B, IL36R, ZFAND6, SECISBP2L, KCNE2, SIX2, RIPOR2, BLOC1S1, H3C3, APC2, CDK5RAP3, RPS6, ARHGAP11A, P2RX3, KCNJ5, FBXO40, RLBP1,
IL22, REG3A, TMSB4Y, SHC3, HSF2, CES3, RPS23, TF, ZNF224, SPIDR, SHCBP1L, LTC4S, TFCP2, PSG4, RPS3A, PTBP1, OSBPL7, HNF4A, CYP2A7P1, LMTK2, NDUFAF5, BET1L, URB1, CSTF2T, MAP3K13,
STAT5A, PPP2R2B, COL1A2, GOLGA8A, B4GALT6, MYT1, PDPR, STMN1, SH3BP4, IQSEC3, EPB41L5, RNASE2, MUC7, ZBTB20, TYK2, MRPS12, FABP2, KCTD17, GP6, BCL9, P2RX1, IZUMO4, RPL21, ZNF211, PIK3R2,
MYL12A, ERH, MYH14, NCAPH2, NAALADL1, OCLM, HYDIN, OSGEP, ALB, MATN1, SLC12A6, RIN3, POLD1, XYLB, LOC100287483, EDDM3A, CHEK2, C13ORF41, NINJ1, TOX, FPR2, NAV3, OR10H1, FCGR2A, GUCY2D,
ZNF460, TRPM3, DYSF, ELAC1, COX11, LOC100508797, CBX8, MPST, USP14, VASH2, TAPT1, MAP3K12, PSG1, KIF25, IRS4, SPATA31C2, GSN-AS1, CHAT, HOXB3, RSL24D1, SLIT3, EXOG, GRTP1, GPR88, CXCL9,
TRAPPC9, MLL4, ETV1, G3BP1, PKNOX2, KCNJ9, PPARA, ADRA2C, COASY, MST1L, MUC16, HOXA11, CCT6B, BMP10, ANGEL1, OLIG2, PROC, MATN4, COX16, GLP1R, ULK4, CBFA2T2, MTNR1A, DUX4L8, EIF2AK2,
AKAP4, CD209, CUL9, HS3ST3B1, CAPN10, OR6A2, C1QL1, TRIM52, YIF1B, EPPIN, ELP6, CBX6, EPN1, TMEM212, INSL3, LENEP, DEFB126, H1-1, TNFSF18, GDNF, PLCB1, ASIC2, SNHG32, WSCD2, P2RX2,
EMSY, NPHS1, OTOF, PRAMEF10, XPNPEP3, PCGF2, ALPI, LARP4B, SLCO1B1, ARHGEF11, EVI5, NECTIN1, MMP16, UCN, TSHZ2, OR2B6, VPS33A, RANBP17, PRKX, BTBD2, NUP214, CACNA1I, SLC38A3, GPR3, CYP2C18,
DTNA, HS2ST1, BARX2, FBXO41, SYNE2, POU3F3, LOC100506571, CDH10, PRM2, BRINP1, ACTL7B, CADPS, SDC2, ATG10, PCDHA3, GPR17, MYRF, BRINP2, LY6G6E, MAG, BICDL1, MAP1S, MKRN3, LIPA, MX2,
CXXC4, RPP30, NMT2, ZNRF4, SIGLEC8, CAMK1G, FUT3, CPLANE2, ZNF672, ADRA1D, MEF2D, GRP, MYH15, NUP188, LOC100294145, FOXK2, ZMAT5, DYM, UBA2, IL33R, NR6A1, SYBU, CDH22, MYF5, C11orf71

Down-regulated or lower (300):
CYTH1, ALKBH1, PKP3, STS, INPP5E, RPL18, DNAAF1, CREB3, GATA1, SEPTIN4, MRC2, KEL, ACOT9, SETDB1, TBC1D13, AP2A2, MAP3K3, PTGDS, ELF4, SNTA1, MEP1A, ATG4A, EEF1G, POLR1E, BIN1,
KRIT1, XIAP, CREBZF, ZNF764, CCNT1, CD3D, TUBA1B, RACGAP1, CFL1, TRMT61A, FAM131A, LEMD3, MEPCE, H3C6, LMO1, SIRT4, MAGEF1, SEC24A, POLR2J, OR5I1, CTSL, RINT1, HIVEP1, RRM1, MAP1LC3B,
FEM1C, VPS8, HERC3, CACNA1E, MLH1, C6orf62, MBOAT2, BTN2A1, TBX4, TM2D1, CHFR, ZFYVE21, WNT7A, CLCC1, ZNF385D, KCNA2, PISD, LMBR1L, LUZP2, CFAP74, ASMT, PTGIR, ALG3, C6orf47, REEP5,
GCM1, GNAS, C1orf159, WDR74, CNGB1, UBC, KRT37, INPP1, GJB3, NDST2, TMEM184C, DYNLT1, MCPH1, KLHL18, ZNF586, PPP4R1, ZNF207, LILRA6, KCTD9, DPH2, IGF1R, STIP1, BRAP, CDK5R2, HUS1,
PKNOX1, PIK3R5, CAMSAP1, HAP1, KCNK7, GAREM1, TPP1, SCN1B, TMEM127, FAM234B, BAD, LIN7B, TNS4, THBD, ATP6V1F, GLRA2, KRT9, MELTF, DCTN2, PEX1, NDUFB4, PCDHB1, FAAH, HPS4, VPS13D,
STK38, WDR55, SI, LIMS2, MED22, ZIC4, GLP2R, MIF, SLC18A1, SPATA2, LUZP1, DOLPP1, BCKDK, QPCTL, FGF23, ARHGEF9, RRP9, DGKZ, DCAF16, SQSTM1, ARFRP1, RABEP2, MAP7, DYNC1I2, BMP3,
CDKN2A-AS1, INHBA, MCCC1, LMX1B, PSORS1C2, GAPVD1, METTL9, ATP5PO, PDCL, LOC79015, NXPE4, TMEM109, TYW2, BBC3, TOX4, IRX5, PFKFB4, CLTC, KIR2DS1, PRCP, MOSPD1, NOX1, ELP1, SMPD1, PIGT,
UBE2A, CTSD, SHFL, TTC4, LOC100506935, RTCA, TMEM40, ZBED5, RDH14, UTP14A, FURIN, MAS1, MRNIP, IL36RN, OSBPL2, TEX10, PYGL, CBL, LEPROT, MAN1B1, NFRKB, GJA9, EXOSC2, EIF5, ELN,
DCTN5, LIPT1, CRYZL1, RHOBTB2, TMT1A, SLC37A1, PLA2G10, MTO1, FAM66D, TUBA8, GARS1, PSMD2, ABCF3, BMAL1, FGF6, TBX21, SAGE1, ADAMTS8, ZNF37BP, ZNF174, ATP5MG, TUBD1, ZNF263, DPP4, RPUSD2,
RETREG2, MIR600HG, KCNA5, MYL11, S100A13, SSH1, ANKH, UBE4A, SEC14L5, PLEKHA5, PLCXD1, PRDM5, SH3BGRL3, LXN, MIOS, ACVR1B, NTAN1, TUSC2, APBB3, GTF3C3, RITA1, SC5D, KLHL28, PRKAR2A, RHOT2,
CEMIP2, CASC3, WDR13, BCL2, YARS2, LINC02249, TRIP11, ATP10A, MAPKAPK5-AS1, RBM34, BRCC3, NR2C1, DSTNP2, POLD3, DBH, NFATC2IP, MAP2K3, PAM, RAB33B, NSFL1C, ANK1, PARD6B, COX8A, KCNJ6, CROCCP2,
URGCP, C1orf50, DOCK5, ACP2, FAM186A, DNAJC3, JAG1, RAB11FIP5, ACKR5, SPTBN5, TRIM21, TEAD4, MYH11, EIF4H, COG2, GYS1, CEP131, CRY2, C1QTNF1, SCAF11, HBQ1, NEUROG3, SNN, ALOXE3, SLC35A3
